methoxsalen-6661
Homo sapiens, Harmonizome dataset CMAP Signatures of Differentially Expressed Genes for Small Molecules

Set type: small molecule perturbation
Association: gene-small molecule associations by differential expression of gene following small molecule perturbation
Measurement: gene expression by microarray

Increased expression (96):
ACRV1, AFDN-DT, AHSG, APOH, ATP6V0A1, ATP6V1G2, BLTP3B, BMP10, BMP2, BMPR1B, BRF1, CACFD1, CACNB4, CACNG1, CASP1, CCDC134, CCKAR, CD2, CD247, CD4, CFAP70, CFLAR, CHST4, CPB1, CYP2C9,
CYP4F8, DCAF15, DNAJB5, DNPH1, FASTKD4, FCGR1BP, FETUB, FGF4, FOLR1, FOXRED2, FUT7, GLB1L2, GLRX3, GRM2, GRM6, GTPBP1, HLA-DPA1, IFFO1, IFNA17, IL18RAP, IRF2BP1, ITGA4, KCNH6, KLK11, KRT31,
LBX1, LOC100131510, LOC100131532, LRRFIP1, MAGEA5P, ME1, MLLT10, MTMR7, MYOZ3, NEU3, NIPAL3, OLFM4, PBX2, PDCD6, PHF7, PHOX2B, PIGO, PKD2L2, PLA2G5, POU1F1, PRKCE, PRM1, PTGS1, PTPN11, PTPN7,
PTTG2, RAB3D, RAB3GAP2, RETREG1, RNASE2, RNGTT, RRAD, SLC11A1, SPARCL1, SSX3, TBX5, TEX14, TFR2, TJP3, TMEM63A, TOP3B, TREM1, TRIM10, VGLL3, ZNF208, ZSCAN32

Decreased expression (98):
- AFAP1 (actin filament associated protein 1)
- AFF4 (ALF transcription elongation factor 4)
- ARRB2 (arrestin beta 2)
- ATP8B2 (ATPase phospholipid transporting 8B2)
- B3GNT3 (UDP-GlcNAc:betaGal beta-1,3-N-acetylglucosaminyltransferase 3)
- BBC3 (BCL2 binding component 3)
- BIRC3 (baculoviral IAP repeat containing 3)
- BTF3P11 (basic transcription factor 3 pseudogene 11)
- C1orf56 (chromosome 1 open reading frame 56)
- C3 (complement C3)
- CABYR (calcium binding tyrosine phosphorylation regulated)
- CATSPERZ (catsper channel auxiliary subunit zeta)
- CCDC198 (coiled-coil domain containing 198)
- CCDC85C (coiled-coil domain containing 85C)
- CCL27 (C-C motif chemokine ligand 27)
- CFAP69 (cilia and flagella associated protein 69)
- CNGB3 (cyclic nucleotide gated channel subunit beta 3)
- CPEB1 (cytoplasmic polyadenylation element binding protein 1)
- CPLANE1 (ciliogenesis and planar polarity effector complex subunit 1)
- CPNE7 (copine 7)
- CTC1 (CST telomere replication complex component 1)
- DDX31 (DEAD-box helicase 31)
- DNM3 (dynamin 3)
- EDIL3 (EGF like and discoidin domains 3)
- ERN2 (endoplasmic reticulum to nucleus signaling 2)
- EYA4 (EYA transcriptional coactivator and phosphatase 4)
- FAM204A (family with sequence similarity 204 member A)
- FMO4 (flavin containing dimethylaniline monoxygenase 4)
- FOXN2 (forkhead box N2)
- GABBR1 (gamma-aminobutyric acid type B receptor subunit 1)
- GEMIN8 (gem nuclear organelle associated protein 8)
- GSTCD (glutathione S-transferase C-terminal domain containing)
- GUCY1B2 (guanylate cyclase 1 soluble subunit beta 2 (pseudogene))
- H4C5 (H4 clustered histone 5)
- HOOK1 (hook microtubule tethering protein 1)
- HOXA1 (homeobox A1)
- IL4R (interleukin 4 receptor)
- JHY (junctional cadherin complex regulator)
- KCNS1 (potassium voltage-gated channel modifier subfamily S member 1)
- KIAA0319L (KIAA0319 like)
- KLF3 (KLF transcription factor 3)
- LMNB1 (lamin B1)
- LY6G6C (lymphocyte antigen 6 family member G6C)
- MED15 (mediator complex subunit 15)
- MEFV (MEFV innate immunity regulator, pyrin)
- MOCS3 (molybdenum cofactor synthesis 3)
- MOXD1 (monooxygenase DBH like 1)
- MRPL52 (mitochondrial ribosomal protein L52)
- MTERF4 (mitochondrial transcription termination factor 4)
- MX1 (MX dynamin like GTPase 1)
- MYO1F (myosin IF)
- NOL12 (nucleolar protein 12)
- NYNRIN (NYN domain and retroviral integrase containing)
- ORAI3 (ORAI calcium release-activated calcium modulator 3)
- P3H2 (prolyl 3-hydroxylase 2)
- PELP1 (proline, glutamate and leucine rich protein 1)
- PIP5K1A (phosphatidylinositol-4-phosphate 5-kinase type 1 alpha)
- PLA1A (phospholipase A1 member A)
- PLAAT4 (phospholipase A and acyltransferase 4)
- PLEKHA6 (pleckstrin homology domain containing A6)
- PLEKHF1 (pleckstrin homology and FYVE domain containing 1)
- PODXL2 (podocalyxin like 2)
- POMT2 (protein O-mannosyltransferase 2)
- PPP1R2C (PPP1R2 family member C)
- PREX2 (phosphatidylinositol-3,4,5-trisphosphate dependent Rac exchange factor 2)
- PSMB9 (proteasome 20S subunit beta 9)
- PTGS2 (prostaglandin-endoperoxide synthase 2)
- PTPRE (protein tyrosine phosphatase receptor type E)
- R3HCC1L (R3H domain and coiled-coil containing 1 like)
- RAB3IL1 (RAB3A interacting protein like 1)
- RAB40A (RAB40A, member RAS oncogene family)
- RBM38 (RNA binding motif protein 38)
- RCOR3 (REST corepressor 3)
- RGCC (regulator of cell cycle)
- RIBC2 (RIB43A domain with coiled-coils 2)
- RPH3A (rabphilin 3A)
- RUSC2 (RUN and SH3 domain containing 2)
- SEMA4D (semaphorin 4D)
- SETBP1 (SET binding protein 1)
- SLC5A5 (solute carrier family 5 member 5)
- SLC9A8 (solute carrier family 9 member A8)
- SPATA1 (spermatogenesis associated 1)
- STARD5 (StAR related lipid transfer domain containing 5)
- SULT2B1 (sulfotransferase family 2B member 1)
- SYNPO (synaptopodin)
- TAGLN (transgelin)
- TINAGL1 (tubulointerstitial nephritis antigen like 1)
- TMSB15A (thymosin beta 15A)
- TRABD (TraB domain containing)
- TRANK1 (tetratricopeptide repeat and ankyrin repeat containing 1)
- VGF (VGF nerve growth factor inducible)
- VN1R1 (vomeronasal 1 receptor 1)
- ZBED8 (zinc finger BED-type containing 8)
- ZNF205 (zinc finger protein 205)
- ZNF408 (zinc finger protein 408)
- ZNF428 (zinc finger protein 428)
- ZNF528 (zinc finger protein 528)
- ZNF768 (zinc finger protein 768)
